Htt Up-Regulated Genes In Mouse MEFs GSE11139
Mus musculus, Enrichr library HDSigDB Mouse 2021

Study: GSE11139
Set type: gene signatures collected for Huntington's disease research
Resource: https://www.hdinhd.org/

Genes (173):
Edem1, Vdac2, Nprl3, Myo5b, Thsd7b, Diaph2, Creb3l3, Saxo6, Gabarapl2, Gdf1, Rspo3, Angpt1, Pcdha11, Atrx, Abhd3, H2az2, Zwilch, Mgat4c, Ddx39b, Crisp4, Cabyr, Rab11fip2, Nkrf, Tubgcp3, Etv1,
Rundc1, Pak5, Ada, Tram1, Trappc6b, Hsd17b1, Cfd, Nmt2, Clk1, Eed, Man2c1, Usp5, Myot, Tmem50b, Tspoap1, Clk4, Nme7, Fam133b, Bdkrb2, Entr1, Mtdh, Piezo2, Scml2, Ccdc184, Trib1,
Itga5, Fzd1, Cxxc1, Cdh23, Haus1, Jrk, Use1, Msl1, Tsc22d2, Mtbp, Cnn2, Fam227a, Rpl27a, Gpx4, Rgma, Rgs10, Poli, Arf5, Apob, Pcnt, Slc17a8, Opalin, Gmcl1, Zmynd19, Siva1,
Rbx1, Cdk16, Rab18, Fcrl5, Prrc1, Ntn4, Cacna1g, Tfpi, Derl1, Slc38a4, Commd10, Wdr45b, Sap18, Csn3, Rps6ka2, Pcdha9, Cfap53, Kif1b, Tbx6, Atp6v1c1, Cep192, Cnr1, Max, Slc7a4, Mcm9,
Sptbn1, Dtymk, Shc1, Snrpd1, Cdc42se2, Map2k6, Samm50, Psma6, Lrriq1, Wtap, Cdkl3, Rnf125, Fkbp1b, Rptn, Marchf6, Lox, Dennd6b, Lum, Zfyve1, Dnajc8, Wdr35, Sdha, Adamts8, Neurl3, Arhgef16,
Dab2, Bmper, Ncoa4, Gjb6, Slc27a2, Clcn4, Entpd6, Wdr13, Mrps18c, Epc1, Ppargc1b, Aire, Rai1, Fam161b, Pdgfb, Dtna, Nod1, Ccdc117, Nxnl1, Noxo1, Kctd20, Cidea, Phactr1, Glg1, Zrsr2-ps1,
Mrpl4, Svil, Pln, Lmntd2, Kif15, Olfm1, Mcoln1, Pkdcc, Asph, Pin4, Foxa1, Plpp5, Cyth1, Islr2, Fahd1, Gykl1, Fbxo38, Cacnb3, Nfib, Fech, Rrp1, Slc25a30, Tpgs2
